Gene set: BRD-K49669041_BX-912_HA1E_24_h_10_um
Species: Homo sapiens
Database: Harmonizome dataset LINCS L1000 CMAP Signatures of Differentially Expressed Genes for Small Molecules
Set type: small molecule perturbation
Association: gene-small molecule associations by differential expression of gene following small molecule perturbation
Measurement: gene expression by L1000 assay

Increased expression (63):
H2BC5, SOD1, BST2, KIF20A, 1060P11.3, NAV2, VTCN1, XIST, KRT5, TOP2A, ATP9A, HES1, KRT17, HLA-B, LAPTM5, H2BC12L, CXCL10, YKT6, PBX1, COL3A1, BDH2, CD9, ADD3, NTRK2, KRT14,
PRKAR2B, GRAMD1C, ICAM1, H3C10, FGFR2, MT1E, H2BC12, CTSB, SDC4, CHI3L1, LUC7L3, CCL2, AGL, DDB2, NUSAP1, SCPEP1, E2F2, SERINC3, MT1HL1, TP63, CCDC28A, CX3CL1, H1-2, ACACB, EFNA1,
VGLL4, TCEA2, H2AC6, PRG2, TOB1, RBM47, NLRP2, MT1H, APLP2, RGS2, KRT15, TNFSF10, SRGN

Decreased expression (88):
ADAM12, ALDH3A1, AMD1, AREG, BNIP3, CADM1, CCND1, CEACAM6, CHD7, COL11A1, COL1A1, CYP51A1, DACT1, DHCR7, DHRS2, EDNRB, EIF1AY, ENC1, EREG, F3, FABP5, FADS1, FGFBP1, FOSL1, FZD7,
GADD45B, GNAS, HMGCS1, IDI1, IGFBP3, INHBA, INSIG1, ITGA4, ITGA6, JMJD6, LCN2, LDLR, LMCD1, MAN1A1, MAP7, MMP3, MSMO1, MYC, NOP16, P2RX5, PAICS, PHLDA2, PLAT, PLN, PPARG,
PPIF, PRSS23, PYCR1, QPRT, RBP1, RRS1, SCD, SEMA3C, SEPTIN11, SERPINA1, SERPINE1, SERPINE2, SFRP4, SLC19A2, SLC20A1, SLC5A6, SMTN, SNAI2, SQLE, STC1, TFF1, TGFBI, TGM2, THBS1, THSD7A,
TIMM9, TIMP3, TMEM176B, TNC, TOX3, TPD52, TSC22D2, TSPAN8, TSPYL5, TUBB2A, UAP1, VLDLR, XBP1
